Organism: Homo sapiens
Source: Enrichr library RNAseq Automatic GEO Signatures Human
Set type: genes differentially expressed between conditions of a GEO RNA-seq study

Up-regulated or higher (250):
CHPF2, SLC25A33, AKIRIN1, SOCS2, NAP1L2, KIF5C, NIT1, TMEM9B, HAUS6, MAGEC2, EPHB4, PTBP2, CEMIP2, FMR1, NDST2, CACFD1, LMBR1L, KCND3, LZTFL1, CCNB1, FN1, MAP7, NELL1, DAAM1, GPX3,
COQ6, MED23, SESN1, YPEL5, TRAPPC2L, SLC30A5, TUBD1, HLA-DMA, ITCH, VMA21, UXS1, SNCAIP, CLSTN2, TMTC2, XYLT1, GLIPR1, RWDD1, PIERCE1, CLCN4, CEP43, PBX2, PLCL1, RFX6, ENPP3, DPCD,
REPS2, NLK, PBXIP1, NRBP1, PDCL, AKTIP, RNF11, ADAM23, LRATD2, CWC15, GRIK3, COX20, PHTF1, TTPA, BARX2, CCNC, ENPP4, PLXNA4, SEC61A2, SLIT2, MOK, MBIP, KPNA4, NECTIN3, ABTB1,
HLA-DRB5, PSENEN, EFCAB14, IQCE, TSPAN12, TTC3P1, BRINP2, HNRNPAB, GPR137C, RNF185, ADCY5, GPC3, CASD1, KRR1, IFT70A, RYK, GOLGA7B, HLA-DQB1, ST3GAL6, PCDHB2, CCDC157, ISCA1, TMEM248, OSCP1, BACC1,
F11R, PIGH, LRRIQ1, DCAF12, EFR3A, SLIT3, LHFPL4, NCKAP1L, HCCS, CCDC85A, PACRGL, PHLDB2, PIP5K1A, KCTD12, PIH1D2, HERC5, TMEM263, GLRB, CREB3, ORMDL2, LMTK3, NTN4, LRRC4, HLA-DOA, CDH7,
BMI1, CADM4, TMEM165, IL1RAP, FBXL7, GHR, TGFA, ZSWIM5, LPIN2, MAP2, IFT22, MTFMT, DNAI3, TCHH, MIER1, GEM, GTPBP8, CDKN1A, YAP1, COL12A1, NEK10, TMCC2, MPHOSPH6, CPLX1, TFRC,
ANKRD37, SYP, CDH2, B4GALT6, NFYB, TSPAN31, MORN2, ZNF185, PHACTR1, CETN2, TDRKH, GTF3C2, ZDHHC12, TUBA1A, SCG3, TMEM243, MAP6, CCDC150P1, CCDC117, HMGA2, RBM17, KPNA3, CENPA, LGALS3, ORMDL3,
TPST2, ABAT, LSM2, AK6, CCDC40, HSPH1, RTN1, MTMR14, SEZ6L, ITFG1, KLHL4, UNC5B, CREBL2, DNAL1, ZFYVE9, MSL3, KCNMB4, GPBP1L1, SCIN, ITGA6, SPEF1, BEND6, RASGRF2, DDX27, TM2D3,
SLC25A14, MAN1A1, PCSK1N, CUX2, SELENOT, CRISPLD1, PRKAG1, JMJD8, INSIG2, ENTPD7, DPYSL2, KIN, RPL22L1, MAPKBP1, KCNS3, WBP4, WWP1, ITGA9, TMEM132B, VSTM2B, VPS26C, CKS2, IFI16, UBE2Q2, RRAGD,
RNF2, NOL4, SORBS2, ETS1, IFT46, CCDC50, HERPUD1, IGDCC3, SLC11A2, PDGFD, GNAO1, ROPN1L, GDE1, BRD8, NEO1, CACNA1C, LAMTOR3, CPOX, MFN1, ST7, POLR1C, BPGM, SGPP1, CD164, GMNN

Down-regulated or lower (250):
AARS1, AATF, ABC7-42404400C24.1, ABHD14B, ADAM9, ADAMTS10, ADCY7, ADD2, ADGRB2, ALDH1L2, ALOX12B, ANKRD52, ANLN, ANO6, ANOS1, ANP32B, ANTXR1, AP1AR, ARHGEF16, ASNS, ASNSP1, ASS1, ATAD2, ATG9A, ATP2B3,
B4GALNT1, BCAN, BRI3BP, BRSK2, BTG3, C1QTNF6, C22orf46P, CADM1, CASC3, CASP7, CCND1, CD55, CDC6, CDCA7, CEP95, CHDH, CIZ1, CKAP2, CLCN5, COL27A1, CRACR2A, CRYBB2P1, CUEDC1, CYB561A3, DBNDD1,
DCTN4, DEPDC1, DFFA, DGCR5, DHX30, DMKN, DNAJA3, DNAJC22, DNHD1, EEF1A2, EIF1AX, EIF2B1, EIF3B, ELK4, ELL3, EMP2, EPDR1, ERFE, ESRP2, EXOC6, F2R, FADS1, FAM216A, FBLN1, FBXO21,
FKBP5, FLT4, FOXRED2, FSCN1, GCH1, GCNA, GDF7, GLA, GNPNAT1, GPATCH2L, GPRASP2, GPSM1, GPT2, GTF2H2, GXYLT1, H1-0, H2AC25, H6PD, HLCS, HMGCL, HMGN4, HSPG2, ICMT, IFI30, IKBKB,
IL12RB2, IL17RB, INHBE, INIP, IRAK3, ITPR3, JAG2, KANK2, KAT2B, KIF18B, KIF20A, KLHL8, KMT5A, LIMS1, LPCAT4, MAPK13, MBNL1, MCM6, MCUR1, MDK, MINDY1, MMGT1, MOSPD1, MTHFD1L, MTHFD2,
MTR, MYADM, MYBBP1A, MYOM2, MYT1, NAMPT, NARS1, NCAPD3, NDRG1, NHLRC2, NLRX1, NOP14, NPTX1, NSL1, NSMCE4A, NSUN4, NUP133, NUP58, OGDHL, OGT, ORC2, PA2G4, PALD1, PARP6, PDE4A,
PIR, PKN3, PLEKHG4, PNMA6A, POLA2, POLR2M, POLR3E, PPIF, PPP1R14A, PPP1R16B, PPP2R2C, PRAME, PRIM1, PSAT1, PTBP1, PTER, PUS7, RAB7A, RAD51D, RASEF, RBM47, RBMS1, RC3H2, RCC2, RNF14,
RNF208, RPF2, RRAS2, RRM2, SCO1, SEPTIN3, SIL1, SIRT5, SLC16A1, SLC16A10, SLC16A14, SLC16A9, SLC17A5, SLC1A5, SLC29A1, SLC38A1, SLC43A1, SLC6A15, SLC6A9, SLC7A11, SLC7A5, SLCO4A1, SLCO4C1, SMCHD1, SNHG32,
SNUPN, SNX4, SPTBN4, SYNE3, SYNGR1, SYTL5, TAF1, TBCEL, TCFL5, TCHP, TDP1, TGFB1, THRA, TIPIN, TK1, TMC7, TMEM260, TMEM69, TMPO, TNS3, TONSL, TP53, TRIM14, TRIM37, TRIM66,
TRPM4, TSC22D3, TSPYL2, TTC39A, TTLL2, TUB, TUBB4A, UBA2, UTP4, VAPB, VPS8, WDFY1, WDR76, XPNPEP3, YARS1, YEATS4, ZBTB25, ZCCHC12, ZDHHC22, ZMYND11, ZNF121, ZNF385C, ZNF483, ZNF621, ZNF783

Gene set: Rc3H1 Posttranscriptionally A20 Ikk GSE68611 1
Study: GSE68611
